Gene list: LJP007 HEPG2 24H-dinaciclib-3.33
Species: Homo sapiens
Database: Enrichr library LINCS L1000 Chem Pert
Set type: genes differentially expressed after treatment with a drug or compound
Resource: https://clue.io/

Up-regulated or higher (92):
PECAM1, ENPEP, PFKL, RSAD2, ISYNA1, PNMA8A, LTBP1, ALAD, MSN, S100A10, SPARCL1, EMP3, TRAC, VIM, EGR1, MMP12, PKIA, NXT2, ADD3, CLDN10, ALDH1A2, ACTA2, TFPI, RHOC, KCNJ2,
RPS4Y1, MPP1, STK38L, MXRA5, AK4, LAP3, TNC, IFITM1, NIBAN1, BHLHE41, HMGN4, TRBC1, HERC5, PDZK1, CXCL10, HLA-DPA1, GALNT12, ID4, KCNJ16, CHPT1, PTGS1, TAGLN2, SERPING1, PGGHG, VTCN1,
HEY1, IFI44L, GMPR, CHI3L1, TKTL1, HSP90B1, PAK1, FXYD2, STEAP1, SORD, PLVAP, UBE2J1, LDHB, XPO7, IFI16, ENPP2, MX1, MXI1, MSX1, OAT, KLF2, TMEM176B, PRPF4, WIF1, DRC9,
G0S2, EMP1, ENPP4, STC1, POSTN, GATM, RRAGD, AQP1, HDGFL3, IL1RN, EPCAM, UCHL1, CCR7, SERPINA3, HLA-B, ERBB4, NTRK2

Down-regulated or lower (80):
- MARCKS (myristoylated alanine rich protein kinase C substrate)
- DEGS1 (delta 4-desaturase, sphingolipid 1)
- AKR1C2 (aldo-keto reductase family 1 member C2)
- TSPAN13 (tetraspanin 13)
- CYP2A6 (cytochrome P450 family 2 subfamily A member 6)
- CLTC (clathrin heavy chain)
- NUP85 (nucleoporin 85)
- SERPINB2 (serpin family B member 2)
- ISLR (immunoglobulin superfamily containing leucine rich repeat)
- AKR1C3 (aldo-keto reductase family 1 member C3)
- COL11A1 (collagen type XI alpha 1 chain)
- ALDH1A1 (aldehyde dehydrogenase 1 family member A1)
- AOPEP (aminopeptidase O (putative))
- TGFBR2 (transforming growth factor beta receptor 2)
- TLE1 (TLE family member 1, transcriptional corepressor)
- TBC1D4 (TBC1 domain family member 4)
- SCAND1 (SCAN domain containing 1)
- TGFBI (transforming growth factor beta induced)
- MELK (maternal embryonic leucine zipper kinase)
- PFDN4 (prefoldin subunit 4)
- SMAD7 (SMAD family member 7)
- ERBB2 (erb-b2 receptor tyrosine kinase 2)
- PCNA (proliferating cell nuclear antigen)
- ORMDL2 (ORMDL sphingolipid biosynthesis regulator 2)
- UGT2B17 (UDP glucuronosyltransferase family 2 member B17)
- CCNB1 (cyclin B1)
- STMN2 (stathmin 2)
- TAGLN (transgelin)
- DNAJB1 (DnaJ heat shock protein family (Hsp40) member B1)
- NXN (nucleoredoxin)
- EFNA1 (ephrin A1)
- PCLAF (PCNA clamp associated factor)
- C3 (complement C3)
- THBS1 (thrombospondin 1)
- GLS (glutaminase)
- EPHA3 (EPH receptor A3)
- ALCAM (activated leukocyte cell adhesion molecule)
- NR2F2 (nuclear receptor subfamily 2 group F member 2)
- JMJD6 (jumonji domain containing 6, arginine demethylase and lysine hydroxylase)
- ATP1B1 (ATPase Na+/K+ transporting subunit beta 1)
- CD24 (CD24 molecule)
- ANXA3 (annexin A3)
- ST6GAL1 (ST6 beta-galactoside alpha-2,6-sialyltransferase 1)
- IRS2 (insulin receptor substrate 2)
- BTG1 (BTG anti-proliferation factor 1)
- AKR1B10 (aldo-keto reductase family 1 member B10)
- L1CAM (L1 cell adhesion molecule)
- SEMA3C (semaphorin 3C)
- PLEKHM1 (pleckstrin homology and RUN domain containing M1)
- TIMM9 (translocase of inner mitochondrial membrane 9)
- PPP3CA (protein phosphatase 3 catalytic subunit alpha)
- NUP62 (nucleoporin 62)
- CCL20 (C-C motif chemokine ligand 20)
- CHORDC1 (cysteine and histidine rich domain containing 1)
- CYP4B1 (cytochrome P450 family 4 subfamily B member 1)
- GAS6 (growth arrest specific 6)
- SHC1 (SHC adaptor protein 1)
- TMEM97 (transmembrane protein 97)
- MFAP5 (microfibril associated protein 5)
- EDN1 (endothelin 1)
- EIF5 (eukaryotic translation initiation factor 5)
- MATN2 (matrilin 2)
- CSTA (cystatin A)
- YWHAE (tyrosine 3-monooxygenase/tryptophan 5-monooxygenase activation protein epsilon)
- NUDT9 (nudix hydrolase 9)
- DLK1 (delta like non-canonical Notch ligand 1)
- BASP1 (brain abundant membrane attached signal protein 1)
- PID1 (phosphotyrosine interaction domain containing 1)
- SNRPB2 (small nuclear ribonucleoprotein polypeptide B2)
- MB (myoglobin)
- SLC1A1 (solute carrier family 1 member 1)
- GINS1 (GINS complex subunit 1)
- HSPA8 (heat shock protein family A (Hsp70) member 8)
- RAE1 (ribonucleic acid export 1)
- S100P (S100 calcium binding protein P)
- FGFR2 (fibroblast growth factor receptor 2)
- LDLR (low density lipoprotein receptor)
- NCAM1 (neural cell adhesion molecule 1)
- CEBPA (CCAAT enhancer binding protein alpha)
- DPYSL2 (dihydropyrimidinase like 2)
